# MYC KD HUMAN GSE5823 CREEDSID GENE 140 UP

Organism: Homo sapiens
Source: ChEA3 benchmark signatures
Content: genes that go up after a single transcription factor is knocked out, knocked down or overexpressed (GEO study)

Genes (346):
AACSP1 ACAT1 ACTC1 ADAMTS20 ADGRG4 AFF2 AGPAT1 AIF1 AK2 AKAP5 ANK2 ANKRD18A APOB ARC ARF5 ARHGDIG ARL8A ARMC12 ASRGL1 ATG14 ATP6V0C ATXN3 AUTS2 AVPR1A BAIAP2-DT
BCDIN3D-AS1 BCL2L2 BRD9 BTBD1 BTNL2 BUB1 C1QTNF9 CALHM2 CAPN10 CASP7 CAST CC2D2B CCDC12 CCT8L2 CD53 CDC14B CDCA3 CELA3B CEP162 CFH CHN2 CIC CNTNAP2 CRCT1 CUTA
CYP2C19 CYTIP D2HGDH DCDC2 DHX40 DHX8 DIRC1 DLC1 DLK2 DOCK8 DONSON DPPA5 DR1 DTWD2 E2F8 EBPL ECHDC1 EGF EIF2D EIF3G EIF4EBP3 EMC4 EPC2 EPM2A ERP44
ESAM ESM1 FAM117A FAM171A1 FAM216B FAM224A FAM24B FAM47A FCHO2 FFAR2 FGD4 FGFRL1 FIBP FNIP1 FOS FOXD2-AS1 FOXP4 FRMPD1 FTX FUS GABRA3 GABRA6 GABRP GALNT6 GEN1
GHRLOS GJA9 GLB1L3 GLE1 GLG1 GLIPR1L1 GPAM GPLD1 GPN1 GPR88 GPT2 GRB10 GTSE1 GUCA1A GUCY1B2 H1-6 H2AC14 H3C1 HCAR3 HCG9 HDAC10 HEMK2 HEXA-AS1 HLA-G HLCS
HMGN2 HOXB6 HOXC10 HS1BP3 HS3ST3A1 HSD3B2 HSPA5 IFI44 IGFBP7 IL17A IL6ST ILF2 ING5 IRF2BP1 ISL1 ITK KAZALD1 KCNH6 KCNH8 KCNJ6 KIF2C KRTAP9-4 L1TD1 LEF1-AS1 LINC00301
LINC00467 LINC00563 LINC00574 LINC01013 LINC01096 LINC01343 LRRC41 LY6H MAP3K10 MAX MCEE MEIOB MINAR1 MIR210HG MIR622 MMP24OS MOCOS MORN5 MRAS MRPS2 MUC1 MUS81 MYBPC3 MYO1B MYORG
NBPF1 NBPF8 NCK2 NDP NDUFA9 NDUFC1 NEU1 NHLH2 NKX1-1 NMUR2 NOL3 NRIP2 NTSR2 NUDT16L1 NUDT22 NUMA1 NUP62CL OFD1 OR1D5 OR2B6 OR5P3 OVOL2 P2RY2 PAIP2 PAPLN
PCDHA5 PCGF5 PCP4 PDILT PDZD2 PGAP4 PGM2 PHF6 PIDD1 PKD1 PLAAT3 PMFBP1 PNKP PODN POFUT3 POLN PRR15 PRR23D2 PTH2R PYM1 RAB10 RAB1A RAC3 RALB RAMP2
RAX2 RBX1 REEP5 REXO1L1P RGR RGS10 RHPN2 RNF121 RNF168 RPH3A RPL36AL RPL39L RPP25 RPSA RRAD RTN4IP1 RXRB SAAL1 SACK1E SACK1H SDHD SERPINB2 SERTAD4BP SHD SHISA5
SKAP1 SLC10A3 SLC15A1 SLC15A4 SLC16A4 SLC22A23 SLC24A2 SLC25A23 SLC25A26 SLC25A33 SLC25A48 SLC25A5-AS1 SLC37A4 SLC39A7 SLC44A3 SLC49A4 SLC7A1 SLCO1B1 SMIM30 SNORA72 SNX20 SOX14 SP140 SPAG1 SPATC1L
SPATS2 SPSB2 SPTA1 SQOR SREK1 SRGAP2C ST6GALNAC6 STAM-DT STARD4 STEAP2 STK31 STN1 SUCLG2 SUFU SUGP1 SULT1C4 SURF4 SUSD6 SYCN SYT6 TACC3 TAS2R3 TASOR TBC1D8 TCP11
TDRD5 TDRD9 TECPR2 TEFM TM4SF20 TM9SF4 TMEM100 TMEM101 TMEM185A TMEM216 TMEM26-AS1 TMEM9 TMPRSS4 TMSB4Y TPPP2 TPSAB1 TRIM42 TRIM65 TRIM69 TSSK3 TST TTC21B TTLL10 TYSND1 UBL4B
UCHL5 UPB1 USP51 VCY VEGFA VGF WFDC2 WFDC9 XAB2 XXYLT1 ZBTB2 ZBTB34 ZFP14 ZNF257 ZNF333 ZNF367 ZNF511 ZNF581 ZNF667-AS1 ZNF695 ZNF843
